Gene list: Top OPC-expressed Genes In Humans And Mice PMID29892006
Species: Homo sapiens
Database: Enrichr library HDSigDB Human 2021
Study: PMID:29892006
Set type: gene signatures collected for Huntington's disease research
Resource: https://www.hdinhd.org/

Genes (1016):
CTNNA2, HTRA1, PABPC1, OSTF1, PUM2, SPARC, AP2M1, TANK, MT-ND1, CTSV, LAMP1, SPIN1, PPT1, SUGT1, RAB7A, CTNND2, PSME4, FOXN2, GPM6A, SPIRE1, DSTN, PTP4A1, PIGS, ZC3H7A, ELOVL5,
NBR1, ULK2, SLITRK2, ITCH, SF3B1, NFIA, GMFB, NSD3, YWHAQ, UBR1, SOX11, EEF1A1, TM9SF3, PRDX1, RPS9, ZRANB2, UBE2B, JAM2, MRFAP1, SPRY2, RPL3, PPIG, AGFG1, SPAG9, LUZP2,
MAP4K4, FBXO7, CDH13, CCT3, CHMP5, DNAJC5, SEPTIN2, SPTAN1, HIF1A, CADM2, NONO, PRDX6, PDGFRA, TOP2B, ZEB1, CDC42, DAZAP2, DOCK1, HNRNPR, HSPA9, LMBRD1, GLTP, EIF3CL, BZW1, WBP2,
CHD1, GNG3, RNF13, DNAJA1, TUBB2A, FAM3C, PIAS1, EIF4B, ATP6AP2, PRKAR1A, HSPA4, PAPOLA, FTO, ST13P5, REEP3, FIP1L1, CFL1, AGAP1, NRXN1, CPSF6, REV3L, BCAT1, ROCK1, LIMS2, TMX4,
KCNJ10, CSF1R, NHSL1, TMEM176B, TMEM59, TRIP12, NDRG3, LDHB, PRPF38B, EIF3A, CD164, CAB39, BCAN, PPP1R9A, CCT4, MOB4, UBR5, NEMF, MACF1, ANKRD17, GNG12, ATP6V0E2, ARHGAP12, MAGED1, ABCD3,
TIAL1, SET, PCDH9, RPL18A, NAV1, SCRG1, VMP1, PPM1K, SCG3, S100B, CDIP1, PPP1R16B, UQCRC1, ITM2B, MFGE8, YME1L1, CLCN3, CLTC, HNRNPA0, SREBF2, OS9, SIRT2, PLPPR5, SNRNP200, MYO5A,
CSMD3, MPZL1, HNRNPA1L3, ID2, ALDOC, TRIL, ENO1, LRRN1, ADD3, SERPINE2, RPL7, NXPH1, ARHGDIA, IL1RAP, LRPAP1, YWHAG, PTBP2, CALM2, IPO5, PTP4A2, EDIL3, SRSF6, TUBA1A, ST13P4, DCAF8,
PSMB1, AMPD3, KIAA1191, HMGCS1, RIN2, EPAS1, AGPAT5, GOLM2, OLIG1, GLYR1, UGDH, QKI, MARK3, CCT7, SAR1B, SEMA3D, COL1A2, RTN3, RLBP1, NTRK3, DPYSL2, PTPRD, TCF25, VCAN, ZCCHC24,
CAPRIN1, EDNRB, CYP2J2, HNRNPA1, PLP1, ARPC2, PAN3, HSP90AA1, MAML2, ABAT, NDRG2, MAPRE1, ATP5PB, TSPAN6, PSMA3, TCP1, TPT1, ST13, ANKRD11, SSR1, HSP90B2P, SLC25A5, PRPF40A, HSP90AB1, ARMH4,
LIMA1, CSPG4, SLC1A3, TAF9B, KIF1A, PBX1, APOD, ATF7IP, AAMP, HNRNPU, VAPA, ZMIZ1, HNRNPL, MAP1LC3B, TGFA, JUND, PPP3CA, ADAM22, GPR155, HSP90AB3P, CANX, CDC42SE2, ILF3, PER3, SMC3,
CSPG5, NRCAM, FXYD6P3, SLC6A1, CPE, CLASP2, SHC4, CSDE1, ALDOA, ITM2A, RPS3, SKP1, HSP90B1, PKM, RPL22, H2AZ1, PEA15, CACNG4, CDC50A, RPN2, PTPRS, MT-CYB, CCDC88A, RHOA, HERPUD1,
CHD7, NCOR1, KANK1, PAPSS1, DDX5, CCNI, TMEM33, ZFP36L2, SEL1L, ARL6IP5, ACTR10, LBR, VDAC2, GM2A, TRAM1, TNFRSF21, HNRNPCL4, CHD9, CLSTN1, MON2, XRN1, PABPC3, HMGN3, SPTBN1, TUG1,
CD9, CLK1, GANAB, RPL15, NTM, SNAP25, DYNLL1, FOS, EWSR1, SCD, LRRC4C, NUDT3, RPLP0P6, MYO10, EEF1A1P5, HSPA8, RBBP4, NCAN, HSD17B12, PAFAH1B1, PA2G4, GPM6B, TRA2B, CNTN1, EPN2,
ATP2B1, TNR, SYT11, RBM26, KMT2A, SERINC1, MRFAP1L1, RPN1, HNRNPCL1, SQLE, WDR26, BTG2, ATP6V0B, ABCA1, TSN, ADAMTS1, SLC44A1, ASRGL1, SPON1, TMED4, ACTB, UBE3B, TSC22D2, TRA2A, ARHGAP21,
DCLK1, SNX1, UQCRC2, USP24, TALDO1, HEXA, ITGB1, FUS, ZMYND11, SPARCL1, DNAJC10, TMEM255A, RBM5, PURA, STAT3, UBE2NL, DNM3, GSK3B, SON, EPS8, ARPP19, VEZT, AFF4, GSN, DDX17,
SLC22A23, CTSD, SEPTIN11, ASAH1, HNRNPCL2, TPT1P8, DPP6, SEC61A1, OAT, RAP1GDS1, AMFR, ANXA6, SNX2, CALCRL, TMED7-TICAM2, RAF1, SPPL2A, TNRC6B, EGR1, NAP1L1, SAR1A, ENPP5, ACSL3, RACK1, TMSB4X,
TXNRD1, CCT5, TOR1AIP2, USP5, STT3B, PTCD3, HSD17B4, ITIH5, EIF5, SLC25A4, MCMBP, GAB1, PRXL2A, RPS27A, BIRC6, ACTR2, SRSF5, HECTD4, IL6ST, MAP1B, ITGB8, ADCYAP1R1, SBNO1, CALM1, CDC42BPA,
DBI, HNRNPDL, NKTR, MAP3K1, PCDH10, RAB14, TECR, ENPP2, ATP6V1A, RNR2, SETD5, LRP4, RRP1, NALCN, ETV5, ARF1, SOAT1, SETD2, USP34, SEC62, PRKACB, GRIA3, M6PR, JUN, MAP2,
IGF2, PDIA6, RBBP6, NAV3, FXYD6, RPL9, GLUL, CTSB, TMEM132B, GAPVD1, TSC22D1, SDCBP, S100A16, MSMO1, SUB1, OAZ1, ZWINT, NEDD4, PCM1, EIF4E, LUC7L2, GRIA2, MFSD1, PI4KA, EIF4G3,
TXNDC16, S100A1, P4HA1, SLC35F1, INTS10, EIF4A2, ACLY, HMGB1, SELENOF, STX12, ABI2, PLEK, CSNK1D, XYLT1, MAPT, APC, RAB10, B2M, WAC, PSMD2, ANK2, NAP1L5, RPL4, ALCAM, PSMD11,
LSAMP, TACC1, CHL1, XIST, COPG1, HNRNPC, PTPRZ1, CDK4, MT-ND4, NIPSNAP2, NR4A2, WNK1, ATXN7L3B, PCDH15, OGA, LIFR, MATR3, PLPP3, HNRNPA1L2, MIER1, MT-ND6, SS18, OMG, RPS6KB1, ENC1,
SNX27, RTN1, ABCC5, PRPF39, U2SURP, PSIP1, ENSA, HMGCR, CELF2, NARS1, CAV1, RPS4X, NTRK2, STMN3, TPI1, ABHD2, VPS35, TAX1BP1, BRINP3, PPFIBP1, RAC1, RPLP0, UGT8, MYCBP2, PPP1R15B,
PPP2R5C, CTSA, EPRS1, UBL3, SEC22B, P2RY12, SMU1, PNN, UBA1, EIF4G2, MTREX, ARL8B, TUBB, RAN, ZBTB20, ACO2, ACTR3, RAB6D, F3, PRDX3, MYT1, YWHAE, UGGT1, LRRTM3, TCAF1,
ARF4, HIP1, HSPA5, ADAM9, SEZ6L, ITGAV, VXN, MAU2, TSPAN3, NLGN1, EEF2, NMNAT2, LONP2, FCHSD2, SELENOP, PPIB, LAPTM4A, INPP5F, GPT2, H3-3A, PCDH17, HNRNPA2B1, RDX, CDH2, PGAP1,
DYNC1I2, DOCK9, FEZ1, TCF12, TPM1, ATP5F1B, ITPR2, DMD, RPL21, TGOLN2, CNN3, DNAJC3, TNPO1, SRPK2, TCF4, PSMC3, UBE2D3, ILF2, AKR1A1, CKAP5, DNM1L, MEGF11, CTSL, CLU, RSRC2,
GABARAP, SCARB2, RASGRF1, POU3F3, SPP1, KLF6, TRIM44, KMT2E, GNB1, POGLUT1, SCN3A, FABP7, CSNK1A1, SDHB, NCALD, TPP1, CXADR, CCSER2, YWHAZ, CWC15, SLC5A3, CS, MARCHF6, CADM1, COX6B1,
ANKS1B, DOCK10, SARS1, WDFY3, TIA1, IVNS1ABP, HSPD1, THRAP3, SKIL, CCDC50, RAB6A, CYFIP2, TTC3, TMPO, FUBP1, RBM25, PRRC2C, ERGIC3, GPATCH8, LRP1, FOSB, ZFP37, PANK3, YPEL5, ARL14EP,
H3-5, KIF3A, NASP, DENND5A, TMEM167A, SLC25A3, ADD1, LNX1, DEGS1, PNRC2, TMED10, PPP2R1A, ARID4B, RPS5, GTF2I, STARD7, ITPRID2, CAPZA2, GAPDH, DLGAP1, PGRMC1, GPSM2, NPM1, COX4I1, BCLAF1,
CAP1, PCYOX1, SEPTIN7, MORF4L2, DDX3X, SCAMP1, LUC7L3, GPC5, SPRED1, SRSF3, LAMP2, SRRM2, NEU4, TUBB4A, ANK3, RASSF2, KPNA2, PTPRG, KLF4, DDX39B, RPS14, WSB1, ATP2A2, SH3D19, SLC38A3,
HNRNPH2, PTTG1IP, P4HB, SREK1, ADAM10, GLUD1, RIMKLB, JMJD1C, HSPH1, PRUNE2, PLEKHB1, SELENOK, NF1, NSD1, ATP6V1B2, USP22, UBE2H, HNRNPK, SPRY1, RAD21, GOSR2, MMP16, YWHAB, MYH10, SEMA5A,
MAGI2, PTGES3, CD81, GOLGA7, MT-ND5, SRRM1, ETNK1, GTF3C2, HOOK3, DDAH1, PID1, SCFD1, MDH2, SRSF2, SARAF, DDX1, GDI1, PFN2, SLC1A1, NDFIP1, TAOK1, VBP1, HNRNPA3, MMD2, MTSS1,
ZFR, SGTA, FBXO3, GRIA4, PTN, TSPYL1, HNRNPH3, ANKRD46, FRY, COPS4, LGMN, ATP5F1C, XPO1, DSCAM, MAPK10, PICALM, NUCLEOLIN, SRSF11, CKB, SDHA, IDH1, DYNC1H1, BRAF, ATP5F1A, SMARCA2,
CCT6A, CCT8, NR3C1, MAGED2, TM9SF2, GPS1, SH3BGRL, CNOT6, PPIA, AKAP13, ATXN10, KIF1B, SH3BP4, CNOT9, LUC7L, KCND2, CALU, GPR17, SNX5, THOC2, ERBB4, ACTG1, CNOT4, SYNCRIP, CALR,
RAB11A, ARHGAP31, ATG12, AFAP1L2, GPRASP1, NPTN, ATRX, NR1D1, EIF3E, FAM120A, ZEB2, DPYSL3, MTCH2, COPA, MAPRE2, MKLN1, PJA2, HSP90AA4P, EIF3C, PPP6R3, RPS6, NCAM1, CMTM6, COP1, GPLD1,
FRYL, MDH1, MTSS2, SAT1, HNRNPH1, PDIA3, SRSF10, BCAS1, OPCML, PDS5B, ATP9A, CYRIA, FMNL2, LRP1B, GATM, PRNP, CAPZB, RBMX, MT-ND2, CYFIP1, SPCS2, EEF1B2, UBC, ARGLU1, HNRNPD,
CHST11, KCNQ1OT1, PRDX2, ENAH, RPL5, SDF4, NCOA1, ATP1A2, HP1BP3, PLD3, RAB18, EIF2S1, TMEM263, XPR1, SCG5, KMT2C, TSPYL6, RPS11, SERINC5, CLDND1, RASA3, GPCPD1, FAM168A, RAB31, NOVA1,
KIDINS220, OLFM2, CTTNBP2, GOLT1B, LHFPL3, TRIB2, KLHL5, RBM39, CCND2, MT-CO1, UBE2N, ANKRD28, OGT, USP15, DNER, ZNF644, PCDH7, HSBP1, CD47, SF3B2, PUF60, BTG1, ETFDH, SOX6, SLC9D1,
HERC1, CSMD1, TASOR, CNOT2, EIF1B, ZC3HAV1, RAB2A, PDE4B, APLP2, CCN1, CTNNB1, SSR3, FAM171B, KIFAP3, GDI2, WDR1, PSMD12, ARL6IP1, MALAT1, MARCKS, KCNIP3, ATP6AP1, AZIN1, PPP1CB, OCIAD1,
SNX3, SGK1, CST3, SLC22A17, BRWD1, PTMA, MCL1, GPR37L1, LDHA, PCMTD2, SLC38A2, RUFY3, BRINP1, CHST2, ABCE1, BRD8, FTH1, RPL14, PSAT1, ERGIC2, EIF1, TPM3, NFIB, TMED7, TNIK,
PLLP, GLUD2, LAPTM5, DUSP1, NISCH, PPP2CA, TSPAN7, TMBIM6, CNBP, TMEM100, NCKAP1, PNISR, SLC25A36, ANP32E, GAD1, SELENOW, JAM3, SCG2, TMEM127, COPB1, ADORA1, SFPQ, GHITM, CNP, SOD1,
SCN1A, RAB6C, DYRK1A, SULF2, SETSIP, SLC1A2, USP3, RTN4, MAP1LC3B2, MORF4L1, MDM4, CBX5, CASK, PSD3, CD63, SRSF7
